Organism: Homo sapiens
Source: CM4AI KOLF21J CRISPRi Gene Perturbation Atlas, Harmonizome

Up-regulated genes (294):
ABCC3, ADAMTS9, ADAT2, ADGB, ADH6, AHNAK2, AKR1B10, AKR1D1, ALG5, ALMS1, ALPK2, ANKRD31, ANKRD61, ANKS4B, ANXA9, AOX1, APOM, ARG1, ARHGAP24, ARHGAP25, ARL11, ARMCX5-GPRASP2, ASB12, ASCL3, ATP13A4,
BAIAP2, BLVRB, BTD, BTNL9, C11orf86, C1orf50, CA3, CALR3, CALY, CASR, CATSPER3, CCDC117, CCER2, CDH19, CEACAM21, CEP295, CEP295NL, CES4A, CFAP141, CFAP43, CHAC1, CHCT1, CHRNB2, CIITA, CIMAP1A,
CKM, CLCF1, CLDN14, CNOT1, CSF1R, CTRL, CYP3A43, CYP3A7, CYS1, DCAF1, DEPP1, DHX58, DMP1, DNAAF3, DNAJA1, DNAJC5B, DRD4, DUXB, DZIP3, EBF3, EBI3, EDN1, EFCAB9, EIF3D, ELAVL4,
ELMOD2, ENPP6, EPHA3, EPHA6, ERVFRD-1, ERVW-1, FABP9, FAM180A, FAM209B, FAM25G, FBP1, FBXO17, FBXO39, FBXW9, FLI1, FLRT3, FRMPD1, FUT6, G3BP2, GABRG1, GALR3, GAPDHS, GDF9, GFRA3, GJD2,
GLUD2, GLYATL1, GNAT3, GNGT2, GOLGA6L7, GPNMB, GPR149, GPR68, GPR75, GXYLT1, H1-4, H2BC26, HAMP, HJV, HOOK2, HOPX, HRG, HUS1B, IDUA, IFNK, INHBE, INSL3, INSYN1, IPCEF1, IRX1,
ISM2, ITGA11, JAKMIP1, KAT6B, KCNA3, KCNE5, KCTD11, KIF16B, KISS1R, KLF1, KLK7, KRTAP5-10, KY, L1TD1, LCN12, LDB3, LDHAL6A, LETM1, LGR5, LGSN, LINC02798, LINGO3, LIPH, LMX1A, LOC122526780,
LOC124904542, LPA, LPIN2, LRRC23, LRRC74A, LRRC8E, LRRIQ4, LY96, LYNX1, MAP6D1, MARCKS, MCHR2, MGAM, MINDY1, MLN, MMAA, MMP13, MOGAT3, MS4A6E, MTMR11, MTTP, MUC1, MYL3, MYLK3, MYOM1,
NANOS3, NECTIN4, NLGN3, NPAS4, NPIPA7, NRK, NSUN5, NTRK1, OR10A2, OR14A16, OR2AG1, OR2J3, PABPC1L2B, PABPN1, PAFAH1B1, PATL2, PCDH19, PCDHA5, PCDHB16, PCDHGB1, PDE11A, PEAK3, PGBD4, PHYHIPL, PIK3C2G,
PKN3, PLLP, PNMA8C, PON3, POPDC2, PROK2, PRRG1, PTGR3, PTH, QRICH2, RAB29, RAB40A, RAD51AP2, RAMACL, RASL10A, RASSF6, RBM24, RBPMS, RDM1, REM2, RNF113B, RTBDN, SAA4, SEMA3G, SERTAD1,
SEZ6L2, SH2D6, SIAH3, SIGIRR, SLC16A8, SLC22A9, SLC25A32, SLC25A37, SLC25A45, SLC26A7, SLC39A1, SLC39A4, SLC5A11, SLC6A4, SLC9B1, SLCO1B1, SMKR1, SMPX, SNX33, SOX6, SP100, SPEGNB, SPRYD4, SSC5D, STBD1,
STX11, SVOP, SYCP1, SYCP3, TBATA, TBX10, TDRD7, TEKT5, TEX38, TGM1, TIGD2, TIMM13, TMEM238L, TMEM72, TMX3, TOR4A, TPH1, TRPV2, TSPAN15, TXLNA, TXNDC8, U2SURP, UCMA, UPF3A, WBP2NL,
WDR12, WFDC1, WNK4, XK, XNDC1N, YAF2, YY2, ZBTB10, ZC3H11C, ZMYND8, ZNF222, ZNF235, ZNF239, ZNF488, ZNF750, ZNF784, ZNF792, ZNF830, ZNF837

Silenced gene: FBXO41
